# CPC005 MCF7 6H-tetrindole mesylate-10.0

Organism: Homo sapiens
Source: Enrichr library LINCS L1000 Chem Pert
Set type: genes differentially expressed after treatment with a drug or compound
Resource: https://clue.io/

Up-regulated or higher (16):
- ADH5 (alcohol dehydrogenase 5 (class III), chi polypeptide)
- APOA1 (apolipoprotein A1)
- BHLHE40 (basic helix-loop-helix family member e40)
- BNC2 (basonuclin zinc finger protein 2)
- CBLL1 (Cbl proto-oncogene like 1)
- CDC20 (cell division cycle 20)
- CPNE6 (copine 6)
- CRB1 (crumbs cell polarity complex component 1)
- EDA (ectodysplasin A)
- EHD1 (EH domain containing 1)
- MAP2K2 (mitogen-activated protein kinase kinase 2)
- NOTCH1 (notch receptor 1)
- NTRK2 (neurotrophic receptor tyrosine kinase 2)
- RPAIN (RPA interacting protein)
- TPI1 (triosephosphate isomerase 1)
- ZNF512B (zinc finger protein 512B)

Down-regulated or lower (10):
TEAD3, FGF14, CLEC16A, YRDC, INPP1, IRF5, GABRR2, TRPM3, CHRNA5, ICAM1
